Organism: Mus musculus (genes given as human orthologs)
Source: ChEA3 benchmark signatures
Content: genes that go down after a single transcription factor is knocked out, knocked down or overexpressed (GEO study)

Genes (276):
CADM2, SLC16A3, KIF18A, PFKFB3, DCX, GDF5, NPR3, ZNF292, HOXB6, CNMD, LRATD1, CPT1C, HSPA1B, LCORL, SLC18A2, CENPF, SEMA3D, SMC6, IMP4, ITGA8, VCAN, EPHA4, EGFLAM, EDNRA, CPQ,
LYPD6, NDEL1, AFG2B, ADAMTS15, NALF1, APOD, GPC6, CD83, KLHL42, KDM5D, TBX4, ZMAT1, STK25, SLITRK1, CWF19L2, RSF1, PI4K2A, GRIA2, CTHRC1, STAG2, CAV1, NIPBL, MID1, RANBP6, GAS5,
ADM, IER3, ZNF638, TAF15, EFCAB7, RIF1, SYT13, ADAMTS4, SUB1, ATR, ARHGAP5, ESF1, CORIN, SLIT2, PRKG1, SLC67A2, GLIS3, NPC1, HK2, HEG1, RPS9, ARHGAP18, HAUS6, GAP43, LZTFL1,
PPBP, KLF7, ZC2HC1A, EIF3A, SMC5, KHSRP, CENPE, ATM, NTN1, SMC4, OSBPL3, ADAMTS20, NOG, FUNDC2, GMFB, HAPLN1, AGTR2, TMEM45A, UTY, MYO7A, DMTF1, CLHC1, PTX3, PDK1, OSBPL8,
SDC2, AASS, LMX1B, EPHA7, GDNF, NOL8, SACS, MACC1, BHLHE40, CCDC25, TMTC2, ANKRD37, SMC3, TMEM106C, PTPRF, TBX18, CPAP, ENO2, BMP2, TMEM100, QRICH1, SARAF, NOC3L, DUSP23, ZMYM2,
G2E3, TRPS1, SLF1, TPR, DMRTA1, CASP8AP2, VLDLR, BCL2, SHE, TPI1, PNP, CD38, P4HA2, MCEE, NPR1, NRP2, DCN, CEP170, DLL3, GCC2, SHISA4, GPM6A, ASAP3, PHIP, LUM,
PCM1, DCTN5, FAM181B, FAM81A, TEK, AQP1, PPM1E, BNIP3, KLHL4, PIK3R4, CHRDL1, PCDH7, VEGFA, TGDS, ADGRB3, TMEM121, PDZRN4, AKAP9, NIPSNAP2, CNTLN, NCAPG2, DMD, ROCK1, MARCHF6, CEP290,
USP9X, AMACR, COL12A1, GUF1, TRMT6, IQCC, SYTL2, SNCAIP, SLITRK5, TAB3, ATPSCKMT, BRWD3, CALB2, FILIP1L, CIART, ZFHX4, CD99L2, TEX15, TMCC3, ARID4B, ALDH1A2, SCAPER, CENPK, PTPN4, ALCAM,
CHIC1, CCDC88A, LOX, HIGD1C, SMARCA1, ADGRL3, CADPS2, EEA1, LMO1, PAPSS2, DZIP1, THOC2, ANG, SHOX2, MKX, RPGRIP1, NFIL3, LDHA, TAFA2, STK33, PELI2, APH1B, VWF, PPARGC1A, ARSJ,
SMC2, SLC2A1, GOLGA4, SLC1A5, CITED1, DOCK11, SGO2, DDX3Y, CERCAM, OSR2, FRA10AC1, ATRX, DDR2, USP34, NEGR1, GREM1, OTOR, TMEM68, PPP1R3C, ZFP62, PIP4K2A, KERA, PRDX2, CBLN4, LRRCC1,
CEP152, EGLN3, EMX2OS, SPP1, RFX7, ZFC3H1, KANTR, ADAMTS3, TUG1, MNX1, RARB, INSYN2B, ZC3H4, EMX2, ITGB8, GBE1, TMEM26, FGFR3, TCEANC2, MKI67, CLEC1B, CYP27B1, P4HA1, ZBTB41, BUB1,
PFDN2

Experiment: LMX1B KO MOUSE GSE10516 CREEDSID GENE 84 DOWN
